Gene list: Busulfan_SNU-1
Species: Homo sapiens
Database: Harmonizome dataset Tahoe Therapeutics Tahoe 100M Perturbation Atlas
Description: Busulfan perturbation in SNU-1 cell line (Tahoe Therapeutics)
Set type: drug perturbation
Association: gene-drug perturbation associations by differential expression of gene following drug perturbation
Measurement: gene expression by RNA-seq

Increased expression (100):
HSP90AA1, HSP90B1, ECT2, NAMPT, ERO1A, XPO1, ZNF292, TOP2A, PCM1, NUP58, FXR1, P4HB, CCNL1, CITED2, TXNIP, PFN1, RNF145, FN1, HSP90AB1, LUC7L3, UBA6, QKI, NAV2, POTEF, PHLDA1,
KMT2E, NDRG1, ARID4B, DYRK1A, PCBP2, SMC4, CDC27, UBR5, SPAG9, DCAF6, TPX2, BUB1B, FUBP1, UBE2D3, NCKAP1, MIER1, CKAP2, PPP2R2A, CTNNB1, RBPJ, SERPINE1, CNOT6L, SFPQ, HMGCS1, CDC73,
PDIA6, ECPAS, RAB6A, MED13L, ROCK1, HMGA1, HELZ, SRP54, KDM6A, KIF5C, BIRC6, ROBO1, GOLGA4, PTBP2, GSPT1, ZNF638, PABPC1, MTF2, RAD23B, PHIP, PBX3, AP3B1, SEC23A, CENPF, ARRDC3,
CHD1, KIF23, BRWD1, ABCA5, SEPTIN7, SUCO, PDS5B, PTK2, B2M, DHX9, TRA2A, SNX9, HILPDA, TFG, RAPGEF6, GPC6, YTHDC1, ASPM, P4HA1, CKAP5, NFKB1, PER1, ADAM17, DSCAM, ETV5

Decreased expression (100):
PTMA, AHNAK, PDE4B, GAPDH, RBMS3, B3GALT1, VCL, SCD, BMP10, INPP4B, CCND1, RPS6, ENOX1, CPED1, EGFR, PDE4D, TPT1, FLNB, TMSB4X, DLG1, RPL35A, PKM, RPL19, ZEB1, PYGB,
RPS8, FOXP1, NFE2L2, RPLP1, MTHFD1L, TM4SF1, GLI2, CACNB4, RPS13, SQSTM1, CALM2, ENO2, RPL34, MINDY2, TNFRSF11B, RPL4, RPL31, EEF1A1, S100A6, ARL4C, RPS29, RPL37A, ANXA1, GSE1, RPL26,
NPAS2, EIF1, NBEA, RPL12, CAMTA1, RPL36, RPL37, RPS27A, MYOF, BMP2K, GPATCH8, TPM4, HSPB1, RPS23, GALNT5, CLIP1, SAMD4A, SERPINB6, UNC13A, RPS3, RRBP1, GBE1, RPLP2, CUX1, TTC28,
BACH2, ZMYND8, NCEH1, CRIM1, EFNA5, RPS24, MYL12B, ACTG1, XKR6, RPS25, RPL23, MYO5A, LDHA, DYNC1H1, ALDH1A2, AGAP1, RPS27, PGK1, RSL1D1, CD55, KANK1, LOXL3, TBCA, ACBD6, SOX6
